# Prkag3 KO mouse GSE4063 sample 3072

Organism: Mus musculus
Source: Enrichr library Gene Perturbations from GEO
Set type: genes differentially expressed after knockdown, knockout, mutation or overexpression of the named gene
Resource: http://www.ncbi.nlm.nih.gov/geo/

Up-regulated or higher (353):
Aamdc, Acta1, Actb, Acyp2, Adipoq, Adrb2, Agl, Ak1, Akt2, Aldoa, Amd1, Amfr, Anapc5, Anp32b, Apoe, Arl1, Art1, Art3, Asb5, Asph, Atl2, Atp2a2, Atp5pb, Bin1, Btg2,
C3, Ca3, Cavin4, Ccdc91, Ccn2, Ccng1, Cct6a, Cd24a, Cd99, Cdc34, Cdkn1a, Cdkn1c, Cebpb, Cebpd, Cfd, Cib2, Clasp1, Cmya5, Cnbp, Col1a1, Col1a2, Col3a1, Cops5, Cryab, Csde1,
Csgalnact2, Csnk1a1, Csnk2b, Cst3, Ctdnep1, Ctnnb1, Cyp27a1, Cyp2e1, Dcaf8, Ddit4, Ddit4l, Dpt, Dusp1, Dynll2, E2f6, Eef1a1, Eef1b2, Eef1g, Eef2, Egln1, Eif1, Eif3f, Eif3j1, Eif4b, Eif4g3,
Eif5a, Ell2, Ero1a, Errfi1, Fabp3, Fam220a, Fau, Fgfr1, Fkbp5, Fos, Foxo1, Fth1, Gaa, Gadd45g, Ghitm, Glul, Gm10268, Gm10269, Gm10335, Gm10709, Gm12191, Gm12508, Gm13430, Gm16409, Gm3150,
Gm3579, Gm5805, Gm6402, Gm9790, Gpam, Gpc1, Gpt2, Gsk3a, Gsn, Gucd1, H19, H1f0, Hectd1, Hhatl, Hipk3, Hrc, Hsp90ab1, Hspa8, Hspb8, Hspd1, Ifi205, Ifrd1, Igfbp5, Inmt, Itm2b,
Ivns1abp, Jph1, Jph2, Jun, Jund, Klf15, Ktn1, LOC100044627, LOC100503055, Lpl, Lrrc58, Lyz2, Macrod1, Mafb, Map1lc3a, Map2k3, Map4, Mapkapk2, Mat2a, Mbnl1, Mef2c, Mgp, Mid1ip1, Mif, Mknk2,
Mlec, Mmp2, Morf4l2, Mt1, Mt2, Myf6, Myh2, Myh4, Myh7, Myl2, Myom1, Myot, Ndrg2, Ndufb6, Neat1, Nedd4, Nfe2l1, Nfe2l2, Noct, Nr3c1, Nr4a1, Oaz1-ps, Odc1, Pabpc4, Paip2b,
Park7, Pbxip1, Pdcd5, Pde4b, Pde4dip, Pdk2, Pdk4, Pdlim3, Per1, Pfkm, Phkb, Phkg1, Pink1, Pkia, Plac9, Plin4, Plpp3, Pnpla8, Pnrc1, Ppm1b, Ppp1ca, Ppp1r3c, Prxl2b, Psmb7, Psmc3,
Ptp4a2, Pvalb, Pmp22, Tns1, Rab2a, Rac1, Rack1, Ran, Rbfox1, Rbm3, Rcsd1, Rfk, Rgcc, Rheb, Rhob, Zfp36, Rnf167, Rpl10, Rpl10a, Rpl12, Rpl13, Rpl13a, Rpl14, Rpl17-ps10, Rpl17-ps9,
Rpl18, Rpl19, Rpl21, Rpl22l1, Rpl23, Rpl23a, Rpl26, Rpl27a, Rpl28, Rpl31-ps12, Rpl31-ps17, Rpl34, Rpl35, Rpl35a, Rpl36, Rpl36al, Rpl36a, Rpl39, Rpl4, Rpl41, Rpl5, Rpl7, Rpl8, Rpl9, Rplp0, Rplp1,
Rplp2, Rpp25l, Rps10, Rps11, Rps12, Rps14, Rps15, Rps15a, Rps17, Rps18, Rps18-ps6, Rps2, Rps21, Rps23, Rps24, Rps27rt, Rps28, Rps29, Rps3, Rps3a1, Rps5, Rps6-ps4, Rps7, Rtl8a, Rtn4,
Ryr1, Samd4, Sar1a, Sar1b, Saraf, Scn4a, Serpinb6a, Serpinf1, Sgcg, Sgk1, Sgta, Slc25a25, Slc25a30, Slc25a33, Slc2a4, Slc38a2, Slc4a3, Smad4, Smim10l1, Smpx, Smtnl1, Snhg6, Snta1, Sqstm1, Ssr3,
St3gal6, Stard7, Stat5b, Strn3, Stt3b, Sun2, Susd6, Syngr2, Sypl2, Tbx15, Tcap, Me1, Tef, Tfeb, Tgm2, Thap12, Tiparp, Tle5, Tmcc2, Tmem109, Tmem37, Tmem38a, Tmod1, Tmod4, Tnnc1,
Tnni1, Tnnt1, Tnnt3, Tob2, Tomm20, Tpm1, Tpm2, Trdn, Trim54, Trp53inp2, Tsc22d3, Ttc33, Tuba8, Ubc, Ube2b, Ube2d3, Ube2e1, Ucp3, Uqcc2, Usp2, Vbp1, Vcp, Vim, Wbp1l, Ybx3,
Ywhae, Zfand5

Down-regulated or lower (247):
Acacb, Acadvl, Aco2, Acot13, Acta2, Actc1, Actn2, Adamts1, Adh1, Adi1, Alas1, Alpk3, Apobec2, Aqp1, Arl6ip5, Asb11, Atp1b1, Atp2a1, Atp5f1a, Atp5f1c, Atp5f1d, Atp5f1e, Atp5mc1, Atp5mc3, Atp5me,
Atp5mf, Atp5mj, Atp5pd, Atp5pf, Atp5po, Atp6ap1, AY036118, Bag3, BC094435, Bckdk, Bhlhe40, Bnip3, C1qbp, Cacng1, Camk2g, Cav1, Cbfb, Cbr2, Ccdc142, Chac1, Chchd10, Chchd4, Chmp4b, Cited2, Ckm,
Ckmt2, Cldn5, Clptm1, Col6a3, Cops3, Coq9, Cox4i1, Cox5a, Cox5b, Cox6a2, Cox6b1, Cox6c, Cox7a2, Cox8b, Coxfa4, Cpt1b, Cyc1, Dcn, Dnajc15, Dusp3, Eef1a2, Eno3, Entpd6, Etfb, Etfdh,
Fbp2, Fbxo32, Fdx1, Fh1, Fhl1, Flot1, Fxyd1, G6pc3, Gapdh, Gm10221, Gm11702, Gm12481, Gm16374, Gm4076, Gm5526, Gm8225, Gng11, Gng5, Got1, Got2, Gpcpd1, Gpx3, Gstp1, Hacd1, Hadh,
Hadhb, Hax1, Hba-a2, Hbb-b1, Hk2, Hspb1, Idh3a, Idh3g, Iscu, Itgb1bp2, Kdr, Klf10, Klhdc3, Klra21, Krt5, Kxd1, Lamp1, Laptm4a, Lce1h, Lce1i, Ldb3, Ldha, Lmcd1, LOC100503721, Lpin1,
Ly6a, Ly6c1, Mdh1, Mdh2, Mettl22, Mgst3, Micos10, Pfn2, Mrps16, Mustn1, Myh1, Myl1, Mylip, Mylpf, Myom2, Ndufa1, Ndufa10, Ndufa11, Ndufa3, Ndufa8, Ndufa9, Ndufb10, Ndufb5, Ndufb7, Ndufb8,
Ndufb9, Ndufc1, Ndufc2, Ndufs1, Ndufs6, Ndufs7, Ndufs8, Ndufv1, Ndufv2, Ndufv3, Nipsnap2, Nme2, Nop10, Nos1, Nr1d1, Nrap, Oxct1, Oxt, Pdha1, Pdlim7, Pfkfb3, Pgam2, Pgk1, Pgm2, Phb2,
Phlda3, Phyh, Pkm, Pkp1, Plekhb1, Ppia, Ppp1r15a, Pptc7, Prg4, Psenen, Psmb2, Psmd1, Ptp4a3, Pttg1, Pygm, Rab1b, Rab5if, Rab7, Ramp1, Rasd2, Retreg1, Rgs5, Rhoq, Rps26, S100a1,
Sdha, Sdhb, Selenop, Selenot, Selenow, Serf2, Serpine2, Slc25a11, Slc25a3, Slc25a4, Slc40a1, Slc50a1, Smarcd3, Smox, Smyd2, Snrnp27, Snrpn, Snx3, Sprr2a1, Stk25, Tacc2, Tecr, Thap4, Timm10, Timm23,
Tma7, Tmem140, Tmsb4x, Tnfrsf12a, Tnnc2, Tpi1, Ttn, Tuba4a, Txnip, Ubb-ps, Ubl7, Ubr4, Ugp2, Uqcr10, Uqcr11, Uqcrb, Uqcrc1, Uqcrfs1, Uqcrq, Vdac2, Vdac3, Yars1

Study: GSE4063
